# RPS2

Organism: Homo sapiens
Source: Harmonizome dataset LINCS L1000 CMAP CRISPR Knockout Consensus Signatures
Set type: gene perturbation
Association: gene-gene associations by differential expression of gene A following perturbation of gene B
Measurement: gene expression by L1000 assay

ribosomal protein S2. Ribosomes, the organelles that catalyze protein synthesis, consist of a small 40S subunit and a large 60S subunit. Together these subunits are composed of 4 RNA species and approximately 80 structurally distinct proteins. This gene encodes a ribosomal protein that is a component of the 40S subunit. The protein belongs to the S5P family of ribosomal proteins. It is located in the cytoplasm. This gene shares sequence similarity with mouse LLRep3. It is co-transcribed with the small nucleolar RNA gene U64, which is located in its third intron. As is typical for genes encoding ribosomal proteins, there are multiple processed pseudogenes of this gene dispersed through the genome. [provided by RefSeq, Jul 2008] (NCBI Entrez Gene Database, 6187)

Increased expression (250):
SPRED2, HSPA1A, TGFBI, HSPB1, MVP, S100A10, MX1, AOC1, GPX2, KRT19, FCGBP, AKR1C3, VCAM1, TXLNA, CEMIP, REG1A, IFI27, S100P, KCNJ16, PLCB1, MT1F, LGALS4, SPINK4, PRKCA, ITGB4,
TNC, CHIC2, ITGAV, NRCAM, ISG20, DEFA5, GNG11, PEG10, ITM2C, BTF3P11, TM4SF1, SPRY2, COPS7A, GADD45A, ASS1, SPOCK1, ANGPT1, RELB, SPATS2L, SLC16A4, KRT20, CDH6, AMDHD2, UST, MGLL,
PFKFB3, SH3TC1, ROBO1, DOK5, IL6ST, CLTB, RHOC, AKR1C2, IFI6, LGALS3, DKK1, ABCC3, STC1, ANPEP, GPX3, MMD, PFKP, GPRC5A, EFEMP1, GPR137B, CDKN1A, MDK, SERPINB2, TFF1, MBNL2,
CXCL8, SLC12A2, PPP1R3C, UPP1, PARP12, DIPK1A, CA12, PXDC1, AKR1C1, HTRA1, EMP1, POLDIP2, MAFF, CRYAB, RTN2, SGCE, LHFPL2, REG3A, CLCA1, KRT7, CCL20, PENK, MMP19, TFPI, EPS8,
PERP, SERPINB1, IRF9, TIPARP, RBPMS, DNAJB2, LAMB1, SERPINB6, MID1, PSCA, IFI35, MAMLD1, CDH2, AGR2, AHR, GLS, CCN2, CXCL3, SPATA20, LYPD1, SULT1C2, RALA, CD9, CHRNA3, BIK,
SRPX2, CALB1, LAMC2, SWAP70, TRAF3IP2, HEPH, COL6A3, REG1B, TIMM22, IRF7, DEFA6, GCNT3, XIC, GSDMB, IGFBP5, HSPH1, FAM107A, SPINK1, PRSS8, CHST7, STK26, TAC1, IL1B, MT1M, CIB1,
MT1G, COMMD3, INPP4B, IFI44L, ID3, MT1X, SERPINE1, TUBB2B, HSPA2, PKM, ETHE1, F2RL1, ANKRD28, ARPP19, ABCG2, CAST, SP100, POSTN, YPEL5, PDLIM1, SLC39A4, TPM4, GLDC, RALB, ECM1,
ALDOB, HMGA1, LIMS1, CHGB, ARPC4, MAL, IFI44, IGF1R, ISG15, TNIK, ASAP2, TRIM8, IFT20, CAMK2N1, TAGLN2, ADAMTS1, TNS3, LASP1, ABHD4, RBKS, SSBP2, VGLL4, TPPP3, PNMA2, R3HDM4,
BAG2, LOXL2, PDLIM4, UCHL1, ATP2B1, MN1, GBP2, CXCL5, FGF1, OFD1, FXR1, CSRP2, HOXC10, NPAS2, MAP1A, TNIP1, PITX3, AGT, DYNLL1, SMAGP, JUNB, RRAD, LXN, TFDP2, UBA7,
PAN2, TRAF5, KLF9, STON1, PEX5, RRAS, TRIM29, QPRT, MARCKSL1, PTGDS, DMPK, BICC1, RNASET2, GDI2, AKR1B10, UPF2, SRC, KDELR3, FHL1, PHYH, MX2, PPP1R15A, DUOX2, ADM, TFPI2

Decreased expression (249):
WDR7, HERPUD1, S100A8, DNAJA3, TMSB15A, MYH10, MNDA, PRDX2, CHI3L1, SLPI, S100A9, ELANE, TACSTD2, FABP4, LTF, KRT1, ESR1, RFC5, SFTPA2, SFRP4, CA2, AZGP1, NUDT9, S100A12, HAL,
GIMAP4, MS4A3, CYBB, CLEC7A, GOLM1, IRS2, NFATC3, RAPGEF5, STAT3, RAD23B, IMPA2, ARG1, HBB, C4BPA, SFRP1, SFTPB, FUS, EIF1AY, HOPX, PRTN3, SCGB2A1, LUM, FGL2, CSF2RB, RAPSN,
RNF130, ASPN, ADO, JCHAIN, SLC26A2, SLC39A6, CLC, CPM, ADH1B, GABRP, EXPH5, SCGB1D2, FCER1A, EGR2, MPO, AQP9, FCGR3B, CCR2, EREG, ALDH5A1, RRAGA, CDS1, RAB38, IGF1, PPL,
CHAC1, SFTPC, HSD11B1, CPB1, FCN1, DHCR7, CCL8, CPA3, TMEM45A, DEGS1, CEBPA, CYP2B6, CNTNAP2, XK, PBX1, RCOR1, MSX1, HELLS, SERPINB3, LTA4H, FZD6, SFTPD, LRIG1, SRSF1, TLR4,
CALCA, CYP2A6, ITGAM, MARCO, TXNL4A, POLR2L, EHF, KIF14, DPYSL3, MTHFD1, TFAP2C, GGH, GULP1, ANO1, MS4A4A, KIF20A, DUSP4, CLEC11A, C7, PRKCB, EIF2AK2, HMGN5, BANK1, DHCR24, SCNN1A,
ST6GAL1, PRPF19, RNASE2, RAB25, RPS4Y1, ACAD8, SLC39A8, CXCL9, CD93, LAMP3, CCND1, KDR, SLC43A3, BCHE, ESRP2, TXNL1, PROM1, SRD5A1, SERPINB4, CDC6, RXRA, ANKS1A, PAFAH1B1, RRM1, CKAP4,
HHEX, KRT2, DDR2, TNFSF13B, LMNB1, PTPRE, HLA-DQA1, TOP2A, FCGR2B, RMND5A, SPTSSA, ACAT1, RTN1, EPHX1, DEFA4, FASN, ELOVL5, GPR37, REEP1, GAS1, TCTA, C5AR1, FTO, RNASE1, TUBA1A,
CLEC4A, SLIT2, NFE2L3, STXBP2, PCLAF, ICMT, ARNT2, NCAPD3, ELF5, CSRP3, TIMELESS, PAPSS1, C1orf115, SLC6A14, CSTA, CADPS2, COQ2, CXCL10, E2F8, TLE4, VPS4B, OLFM1, CTSG, ORC1, SCARB2,
OAZ2, CCR1, MPZL2, EIF4H, MUC4, PIGN, FMO2, BTG2, IDO1, NEK2, TPGS2, MAP2K6, CPOX, RNF138, FUT1, AKR1B1, LDB2, DSC1, KIF15, NAA15, RHOT1, GDE1, SLC35E2B, ZNF750, NUCKS1,
PCSK6, MICAL2, EEF1A2, TADA2A, SORD, CD14, GRHL2, ETFDH, CAV1, CLGN, GZMB, LEF1, DEPDC1, DCAF10, LMAN1, ACSL1, RASGRP1, PDGFRL, PLCXD1, RREB1, FAM3C, NFE2, MCM6, NR4A2

Link: https://ncbi.nlm.nih.gov/gene/6187
